# BRD-K19220233_JNK-9L_BT20_24_h_0.37_um

Organism: Homo sapiens
Source: Harmonizome dataset LINCS L1000 CMAP Signatures of Differentially Expressed Genes for Small Molecules
Set type: small molecule perturbation
Association: gene-small molecule associations by differential expression of gene following small molecule perturbation
Measurement: gene expression by L1000 assay

Increased expression (80):
HMGCS2, SFN, RGS2, GPC3, P4HTM, CD44, SLC7A11, FABP5, AKR1B10, CALB1, UFM1, GDF15, IGF1, CBR3, ABHD4, LSM5, TRAPPC6A, SPARCL1, TSPAN3, ANKRD10, EMP1, MAPK9, HOPX, ATP1A1, GALNT7,
TDO2, C1R, DDX3Y, 1060P11.3, PTPRN2, UCHL1, C1S, TSPAN7, MLPH, LIF, TSPAN8, IGF2BP3, TYRP1, RPS4Y1, FOSL1, TFAP2A, NTRK2, JAM2, KNG1, RPIA, TCFL5, BEX1, SLC35F2, PLEKHA5, PEG3,
SOX9, AKR1C1, FOLR1, MOXD1, ALDH3A2, ETNK1, ALDH3A1, STX3, SPRY2, NOVA1, RSL1D1, AQP4, DNTTIP2, OLFM1, POSTN, DKK1, GNPDA1, ARG1, FAM107A, HSPA6, HLA-DPA1, EIF1AY, RAMP1, PPIF, IRS2,
KDM5D, SFTPA2, EGF, ARPP19, COL15A1

Decreased expression (51):
- EIF2S3 (eukaryotic translation initiation factor 2 subunit gamma)
- PIK3R1 (phosphoinositide-3-kinase regulatory subunit 1)
- TIPARP (TCDD inducible poly(ADP-ribose) polymerase)
- IGSF3 (immunoglobulin superfamily member 3)
- HSPB1 (heat shock protein family B (small) member 1)
- PKIA (cAMP-dependent protein kinase inhibitor alpha)
- ATP5MC2 (ATP synthase membrane subunit c locus 2)
- TRAF5 (TNF receptor associated factor 5)
- RBPMS (RNA binding protein, mRNA processing factor)
- ID1 (inhibitor of DNA binding 1)
- PRKCD (protein kinase C delta)
- LOC100505650
- ADGRG6 (adhesion G protein-coupled receptor G6)
- STOM (stomatin)
- PLOD2 (procollagen-lysine,2-oxoglutarate 5-dioxygenase 2)
- TMSB15A (thymosin beta 15A)
- TGFBR2 (transforming growth factor beta receptor 2)
- TUBA1A (tubulin alpha 1a)
- CD24 (CD24 molecule)
- ADI1 (acireductone dioxygenase 1)
- S100A9 (S100 calcium binding protein A9)
- IDH2 (isocitrate dehydrogenase (NADP(+)) 2)
- XIST (X inactive specific transcript)
- MAPK13 (mitogen-activated protein kinase 13)
- DBI (diazepam binding inhibitor, acyl-CoA binding protein)
- NNMT (nicotinamide N-methyltransferase)
- STMN1 (stathmin 1)
- CALD1 (caldesmon 1)
- S100A8 (S100 calcium binding protein A8)
- PDCD4 (programmed cell death 4)
- PPP1R3C (protein phosphatase 1 regulatory subunit 3C)
- NXN (nucleoredoxin)
- PGCKA1 (PDCD10 and GCKIII kinases associated 1)
- TAX1BP3 (Tax1 binding protein 3)
- TPM1 (tropomyosin 1)
- LGALS1 (galectin 1)
- PLAAT4 (phospholipase A and acyltransferase 4)
- CDA (cytidine deaminase)
- PLSCR3 (phospholipid scramblase 3)
- HBD (hemoglobin subunit delta)
- NDRG1 (N-myc downstream regulated 1)
- CD200 (CD200 molecule)
- CD36 (CD36 molecule (CD36 blood group))
- CEP70 (centrosomal protein 70)
- GTPBP8 (GTP binding protein 8)
- SDC2 (syndecan 2)
- JCHAIN (joining chain of multimeric IgA and IgM)
- CRIP2 (cysteine rich protein 2)
- TUBB (tubulin beta class I)
- LOX (lysyl oxidase)
- TSPAN13 (tetraspanin 13)
